# EXOSC10

Organism: Homo sapiens
Source: Harmonizome dataset LINCS L1000 CMAP CRISPR Knockout Consensus Signatures
Set type: gene perturbation
Association: gene-gene associations by differential expression of gene A following perturbation of gene B
Measurement: gene expression by L1000 assay

exosome component 10.  (NCBI Entrez Gene Database, 5394)

Increased expression (250):
PLAT, CCNB1, COG7, BHLHE41, CAMK2N1, IFI44L, PRUNE2, SORBS1, SPON1, SMC1A, XIC, SRPX, FCGBP, SRC, NRCAM, ERAP2, PROM1, LGALS13, ZW10, PRKCA, COLEC12, RARRES1, NID2, AOC1, CX3CR1,
HEY1, NELL1, SLC16A4, PBX1, C7, GPM6B, GAP43, INSM1, CD58, MEIS2, BAMBI, TRIB2, TLR4, FAR2, MAP3K5, DHRS7, SLC4A4, ATP9A, RTN2, PLP1, CHGB, PSMB9, LCP1, IGLL1, FHL1,
BEX1, LMNB1, TGFBR3, EFEMP1, CDH1, DHFR, RTN1, ENO2, NETO2, NR2F1, KAZN, TARBP1, SERPINB6, ZFP36L2, MEN1, TFF1, ID4, PTGER4, NES, SLC6A8, MYO5C, TMEM164, ZNF331, TUBA1A, ABCC3,
CNPY3, KCTD12, ASRGL1, SVIL, LAPTM5, LCP2, ANKRD10, ACP6, PLCB1, ALDH1A3, SCGB2A2, GPM6A, NCAM1, CCDC47, ALDH3A2, ATP1A2, CHEK1, C14orf132, CDH2, ACLY, CHRDL1, SIDT2, ASAP2, DERA, IFIT1,
S100B, PSMB8, OLR1, HSD17B11, SYNM, LAMA4, MEF2C, MAP2K6, NCKAP1L, ABCA8, KCND3, KRT19, LAMB1, TKTL1, XPO7, EHBP1, AKT3, MID1, SPA17, PDGFRA, RAD23B, ACTG2, TIMP4, SOX11, SRSF5,
IGFBP5, S100A10, XAF1, ENDOD1, CDC42, STMN2, SRSF1, IRF8, CYFIP1, BLTP2, CHKB, ITGA4, DENND2D, NDRG1, TOX3, B4GALT6, ARL6IP5, ZNF83, KIF1B, LRRN3, PDLIM3, IL2RG, TCTA, TRIM9, WWTR1,
MPPED2, PHACTR1, OXA1L, RCAN1, BAALC, DDX11, AOC3, SNX10, KBTBD11, BTN3A2, CYB561, FMO2, CDKN1B, MUC2, AP1S2, ARHGEF6, VCAN, DZANK1, ATM, TBC1D8, PPFIBP1, ZEB2, ANP32A, PDZRN3, PTPRN2,
XYLT1, CX3CL1, SCD, TMEM100, FANCL, SNCA, ASPH, CDH6, SNHG14, FYB1, ADH1B, MAOB, HOXA5, KLHL23, MACF1, RGS4, YWHAZ, BABAM2, KAT7, SYNRG, TTC28, TCAF1, ZNF395, NUDT4, NREP,
GUSBP3, SAMHD1, SLC2A5, BTN3A1, LOC730101, BBOX1, ARHGDIB, OLFM1, AHNAK, SH3YL1, ATP2A2, MAP1B, ADORA2B, CORO1C, ARHGEF9, TSPAN7, GATA6, BPTF, CXCR4, ADAM23, TCF7, RDX, MATN2, CAPZB, PBX3,
PJA2, NLGN1, NKX2-1, SASH3, DHRS11, KCNN2, C1RL, ADAMTS1, DCAF16, UGDH, GSTA4, FBXL14, TSPAN12, ALDH9A1, LHFPL6, PIP4K2B, CD14, F2RL1, NPR3, TMEM47, GPR183, ADAM28, NEK9, THBS1, TOMM20

Decreased expression (248):
KDM5D, EIF1AY, S100A12, CCL20, SOCS1, MAGEA3, KRT14, GPNMB, ECM1, PERP, GNG11, H2BC5, CITED2, ALCAM, BTG2, S100P, KLK10, CDKN1A, ALB, RPS4Y1, CFB, TGFB1, KLK5, UPP1, SPRR2B,
LY96, CRCT1, TIMP1, KRT5, DNAJB6, SPRR1A, ID1, RNF6, PKP1, BRD4, IL32, RHOD, ATP6V0B, RPS27L, ISG20, HPGD, TPSAB1, HOPX, SERPINB7, TXNDC9, TBC1D9, BUD31, CISH, MMP9, CXCL2,
KRT17, COL9A2, CLDN1, PYCARD, SLC7A8, SFN, SDC4, CCNA2, RNPS1, GREM1, CHI3L1, POU2AF1, PSMF1, ORM1, SLC39A8, SPRR1B, BTG3, CD40, WDR13, ENPP1, ARG1, PDZK1IP1, MT1G, DCPH1, DSG3,
SLPI, WDR45, DSG1, SLC31A2, GRN, LTF, RARRES2, PMM2, CTSV, CSTA, DRAM1, RAB32, ALDH1A1, KRT6B, TSPAN4, CRISP3, C4BPA, TUBA4A, FTH1, UXT, NAT1, TMEM106B, MT1X, GSTP1, PDCD10,
KRT16, GMPR, CASP10, ENOPH1, FUCA1, NUP58, PPIF, PIM2, NIT1, GNAI1, GPATCH2, CCNC, SLC19A2, ECHDC3, FBXL12, CCL19, SERPINB5, SLC38A1, TGFA, ELOB, PHACTR2, ALOX15B, KRT6A, COXFA4, NRBF2,
CYP1B1, TP63, GPR137B, QPCT, FGFR2, MT1H, CDC34, FTL, ZNF281, RPS17, DBN1, KLK11, BBLN, LUM, HMOX1, SF3B4, PRKCSH, BMP2, PPP1R3C, NUPR1, HPD, PELO, ELK3, UQCRH, SCUBE2,
DDX3Y, C21orf91, CD55, DYNLL1, PHTF2, CFH, CCL21, BRMS1, S100A8, CPA3, SF3A2, SERPINB2, CALML5, CHST12, PFDN4, CHST2, ATP6V1G1, MT1HL1, SLC30A1, F5, NXN, HOMER3, DOCK9, SCAND1, SEC61G,
GUSB, ZNF593, SMPD1, OPLAH, ETS2, TPST2, HYI, NEDD4, RNF115, NCOA2, PDIA4, H2AC14, FGL1, AMBP, SIL1, KCNK1, MT1E, KRT1, ABHD3, KLF13, GCH1, ACVR1, MICAL2, CCS, GADD45B,
EPHX1, PELI1, CLTA, EMP3, MYO6, H2AC8, FBXO2, SF3B5, IFITM3, GGH, ADGRG2, ARNT2, PRKCI, COL17A1, CTSK, MAFB, NGRN, SELENBP1, FSCN1, RAB1B, AZGP1, SPINK5, ATG2A, CAPG, RAB38,
TSPYL5, POMZP3, ATP6V1D, MYL6B, FOLR1, ITPR3, CYP2B6, CYB5R1, LSM1, RRAS2, MMP2, COX7B, TRIP6, SEMA4A, ELF4, EVA1B, DYNLT1, TNFSF13B, SULT2B1, LSM5, KRT34, UAP1, H2BC9

Link: https://ncbi.nlm.nih.gov/gene/5394
